Gene list: Abiraterone acetate_SW 900
Species: Homo sapiens
Database: Harmonizome dataset Tahoe Therapeutics Tahoe 100M Perturbation Atlas
Description: Abiraterone acetate perturbation in SW 900 cell line (Tahoe Therapeutics)
Set type: drug perturbation
Association: gene-drug perturbation associations by differential expression of gene following drug perturbation
Measurement: gene expression by RNA-seq

Increased expression (100):
FTH1, MT2A, NDRG1, RPS6, RBPJ, PRRC2C, RPS12, RUNX2, CD109, VIM, LOC112694756, ERO1A, RNF145, GOLGA4, FTL, RPL35A, OGA, RPS27, WDR45B, CENPF, RPS19, CAB39, RPS20, HIF1A, WAC,
SRRM2, RPL37A, HLA-C, AKAP9, PNISR, MKI67, CLTC, RACK1, RPL36, SEC23A, KTN1, RPL34, BNIP3, SOS1, FAF2, PAG1, RPL12, RPL11, LGALS1, NIPBL, TMEM165, CDC73, ARID4B, AKAP12, MCTP2,
RPLP1, GAPDH, FBXL5, PTMA, COG5, ARHGEF12, MIS18BP1, EYA1, RPL9, HILPDA, UBA6, TM9SF3, UQCRB, P4HA1, RPS8, RPL37, UGCG, TMSB10, TGFBR2, ITGB5, ETNK1, RAB6A, NUP58, HELZ, RPL30,
SFXN1, CABIN1, VDAC1, NACA, S100A6, SYNJ2, TPR, HDGF, PPIG, SEPTIN2, ACBD3, RTN4, WDFY1, ATP11A, RPS3, ANP32E, COPA, RAB2A, RPS29, RPS21, FOXO3, SS18, EEF2, PTBP3, PHC3

Decreased expression (100):
- NRG1 (neuregulin 1)
- PTGS2 (prostaglandin-endoperoxide synthase 2)
- FN1 (fibronectin 1)
- CYP1B1 (cytochrome P450 family 1 subfamily B member 1)
- HMGA2 (high mobility group AT-hook 2)
- SQSTM1 (sequestosome 1)
- NAMPT (nicotinamide phosphoribosyltransferase)
- HSPA5 (heat shock protein family A (Hsp70) member 5)
- VCL (vinculin)
- CANX (calnexin)
- SYT1 (synaptotagmin 1)
- ITGA2 (integrin subunit alpha 2)
- EXT1 (exostosin glycosyltransferase 1)
- INTS6 (integrator complex subunit 6)
- ASPH (aspartate beta-hydroxylase)
- PDE4D (phosphodiesterase 4D)
- ZC3HAV1 (zinc finger CCCH-type containing, antiviral 1)
- AEBP2 (AE binding protein 2)
- RAI14 (retinoic acid induced 14)
- CDH11 (cadherin 11)
- PLCB1 (phospholipase C beta 1)
- ZSWIM6 (zinc finger SWIM-type containing 6)
- ITGA1 (integrin subunit alpha 1)
- LRMDA (leucine rich melanocyte differentiation associated)
- NCOA7 (nuclear receptor coactivator 7)
- CXCL8 (C-X-C motif chemokine ligand 8)
- SLC5A3 (solute carrier family 5 member 3)
- PDLIM5 (PDZ and LIM domain 5)
- TTC28 (tetratricopeptide repeat domain 28)
- HNRNPA2B1 (heterogeneous nuclear ribonucleoprotein A2/B1)
- PARP14 (poly(ADP-ribose) polymerase family member 14)
- YWHAZ (tyrosine 3-monooxygenase/tryptophan 5-monooxygenase activation protein zeta)
- PALLD (palladin, cytoskeletal associated protein)
- LIMCH1 (LIM and calponin homology domains 1)
- BICD1 (BICD cargo adaptor 1)
- GLIS3 (GLIS family zinc finger 3)
- LOXL2 (lysyl oxidase like 2)
- DCBLD2 (discoidin, CUB and LCCL domain containing 2)
- IMMP2L (inner mitochondrial membrane peptidase subunit 2)
- AGAP1 (ArfGAP with GTPase domain, ankyrin repeat and PH domain 1)
- FBN1 (fibrillin 1)
- RNF213 (ring finger protein 213)
- CTNNB1 (catenin beta 1)
- ABCA1 (ATP binding cassette subfamily A member 1)
- EGR1 (early growth response 1)
- ABL2 (ABL proto-oncogene 2, non-receptor tyrosine kinase)
- SOX5 (SRY-box transcription factor 5)
- RIGI (RNA sensor RIG-I)
- PLEKHA5 (pleckstrin homology domain containing A5)
- ERRFI1 (ERBB receptor feedback inhibitor 1)
- HSP90B1 (heat shock protein 90 beta family member 1)
- MAP1B (microtubule associated protein 1B)
- SLC35F3 (solute carrier family 35 member F3)
- DST (dystonin)
- NTN4 (netrin 4)
- GRB10 (growth factor receptor bound protein 10)
- DDX5 (DEAD-box helicase 5)
- UGDH (UDP-glucose 6-dehydrogenase)
- BZW1 (basic leucine zipper and W2 domains 1)
- SAMD4A (sterile alpha motif domain containing 4A)
- MACF1 (microtubule actin crosslinking factor 1)
- CCSER1 (coiled-coil serine rich protein 1)
- HLA-B (major histocompatibility complex, class I, B)
- MCL1 (MCL1 apoptosis regulator, BCL2 family member)
- USP34 (ubiquitin specific peptidase 34)
- LOC102724023 (glutamine amidotransferase class 1 domain containing 3B)
- SOX4 (SRY-box transcription factor 4)
- TENM4 (teneurin transmembrane protein 4)
- CAMK1D (calcium/calmodulin dependent protein kinase ID)
- EXOC4 (exocyst complex component 4)
- MAML2 (mastermind like transcriptional coactivator 2)
- SVIL (supervillin)
- SFTPA2 (surfactant protein A2)
- DUSP6 (dual specificity phosphatase 6)
- SERPINE2 (serpin family E member 2)
- TFPI2 (tissue factor pathway inhibitor 2)
- TOP1 (DNA topoisomerase I)
- ERC1 (ELKS/RAB6-interacting/CAST family member 1)
- IER3 (immediate early response 3)
- SCD (stearoyl-CoA desaturase)
- HSPH1 (heat shock protein family H (Hsp110) member 1)
- WDR1 (WD repeat domain 1)
- RABGEF1 (RAB guanine nucleotide exchange factor 1)
- CLIP2 (CAP-Gly domain containing linker protein 2)
- FOS (Fos proto-oncogene, AP-1 transcription factor subunit)
- LRRC23 (leucine rich repeat containing 23)
- AHNAK (AHNAK nucleoprotein)
- YWHAE (tyrosine 3-monooxygenase/tryptophan 5-monooxygenase activation protein epsilon)
- ZC3H11A (zinc finger CCCH-type containing 11A)
- MX2 (MX dynamin like GTPase 2)
- TUFT1 (tuftelin 1)
- RERE (arginine-glutamic acid dipeptide repeats)
- OASL (2'-5'-oligoadenylate synthetase like)
- ASH1L (ASH1 like histone lysine methyltransferase)
- STAT1 (signal transducer and activator of transcription 1)
- SYNE2 (spectrin repeat containing nuclear envelope protein 2)
- NXN (nucleoredoxin)
- DNAH5 (dynein axonemal heavy chain 5)
- MMP13 (matrix metallopeptidase 13)
- JUN (Jun proto-oncogene, AP-1 transcription factor subunit)
